Organism: Homo sapiens
Source: Harmonizome dataset CMAP Signatures of Differentially Expressed Genes for Small Molecules
Set type: small molecule perturbation
Association: gene-small molecule associations by differential expression of gene following small molecule perturbation
Measurement: gene expression by microarray

Increased expression (99):
- HOXC5 (homeobox C5)
- TMEM231 (transmembrane protein 231)
- PAPOLG (poly(A) polymerase gamma)
- PTP4A3 (protein tyrosine phosphatase 4A3)
- DNAJB12 (DnaJ heat shock protein family (Hsp40) member B12)
- ASPN (asporin)
- BAIAP3 (BAI1 associated protein 3)
- SEMA3F (semaphorin 3F)
- CD200 (CD200 molecule)
- NPY5R (neuropeptide Y receptor Y5)
- CALD1 (caldesmon 1)
- KMO (kynurenine 3-monooxygenase)
- NOX1 (NADPH oxidase 1)
- ETV1 (ETS variant transcription factor 1)
- DUSP9 (dual specificity phosphatase 9)
- CD300C (CD300c molecule)
- N4BP2L2-IT2 (N4BPL2 intronic transcript 2)
- TMPRSS4 (transmembrane serine protease 4)
- FYB1 (FYN binding protein 1)
- ASPHD1 (aspartate beta-hydroxylase domain containing 1)
- SNCA (synuclein alpha)
- MDM2 (MDM2 proto-oncogene)
- ZNF516 (zinc finger protein 516)
- ADD2 (adducin 2)
- FOLH1 (folate hydrolase 1)
- KCTD14 (potassium channel tetramerization domain containing 14)
- FBXW10B (F-box and WD repeat domain containing 10B)
- DPF3 (double PHD fingers 3)
- RNASE2 (ribonuclease A family member 2)
- NDOR1 (NADPH dependent diflavin oxidoreductase 1)
- SCARB1 (scavenger receptor class B member 1)
- CCNO (cyclin O)
- FBXW7 (F-box and WD repeat domain containing 7)
- COMT (catechol-O-methyltransferase)
- PALM (paralemmin)
- PSMB1 (proteasome 20S subunit beta 1)
- RGS5 (regulator of G protein signaling 5)
- SUZ12P1 (SUZ12 pseudogene 1)
- FRMPD1 (FERM and PDZ domain containing 1)
- PAOX (polyamine oxidase)
- CLMN (calmin)
- TTLL3 (tubulin tyrosine ligase like 3)
- NCOR2 (nuclear receptor corepressor 2)
- CYTH1 (cytohesin 1)
- WNT5B (Wnt family member 5B)
- NDNF (neuron derived neurotrophic factor)
- AK5 (adenylate kinase 5)
- ZNF778 (zinc finger protein 778)
- CRHR2 (corticotropin releasing hormone receptor 2)
- CACNA1A (calcium voltage-gated channel subunit alpha1 A)
- EFR3B (EFR3 homolog B)
- CNTNAP2 (contactin associated protein 2)
- PDE4DIP (phosphodiesterase 4D interacting protein)
- LIMD2 (LIM domain containing 2)
- NLE1 (notchless homolog 1)
- OGG1 (8-oxoguanine DNA glycosylase)
- SPRYD7 (SPRY domain containing 7)
- WIZ (WIZ zinc finger)
- COL4A3 (collagen type IV alpha 3 chain)
- PAGE4 (PAGE family member 4)
- EGR1 (early growth response 1)
- EGR2 (early growth response 2)
- FLT1 (fms related receptor tyrosine kinase 1)
- MEP1B (meprin A subunit beta)
- NCBP1 (nuclear cap binding protein subunit 1)
- SCN2A (sodium voltage-gated channel alpha subunit 2)
- PDCD6 (programmed cell death 6)
- B9D1 (B9 domain containing 1)
- ADAM5 (ADAM metallopeptidase domain 5 (pseudogene))
- KLF13 (KLF transcription factor 13)
- FOLH1B (folate hydrolase 1B (pseudogene))
- CFDP1 (chromatin remodeling protein CFDP1)
- MAGEA5P (MAGE family member A5, pseudogene)
- PBX2 (PBX homeobox 2)
- SCN1A (sodium voltage-gated channel alpha subunit 1)
- GPR85 (G protein-coupled receptor 85)
- FGB (fibrinogen beta chain)
- KCNJ5 (potassium inwardly rectifying channel subfamily J member 5)
- SNX29 (sorting nexin 29)
- CALCA (calcitonin related polypeptide alpha)
- GCK (glucokinase)
- RALGPS1 (Ral GEF with PH domain and SH3 binding motif 1)
- KYNU (kynureninase)
- PPARD (peroxisome proliferator activated receptor delta)
- FGFR4 (fibroblast growth factor receptor 4)
- SNTB1 (syntrophin beta 1)
- ZMIZ2 (zinc finger MIZ-type containing 2)
- PMEL (premelanosome protein)
- CACNG4 (calcium voltage-gated channel auxiliary subunit gamma 4)
- FCGBP (Fc gamma binding protein)
- RETN (resistin)
- PAK4 (p21 (RAC1) activated kinase 4)
- CFLAR (CASP8 and FADD like apoptosis regulator)
- OLFM1 (olfactomedin 1)
- TNK2 (tyrosine kinase non receptor 2)
- KRT86 (keratin 86)
- SFI1 (SFI1 centrin binding protein)
- NR1H4 (nuclear receptor subfamily 1 group H member 4)
- APOBEC1 (apolipoprotein B mRNA editing enzyme catalytic subunit 1)

Decreased expression (97):
- ABCC6 (ATP binding cassette subfamily C member 6)
- ADAP2 (ArfGAP with dual PH domains 2)
- ALDH2 (aldehyde dehydrogenase 2 family member)
- ANKFY1 (ankyrin repeat and FYVE domain containing 1)
- ANXA2P1 (annexin A2 pseudogene 1)
- ARHGEF26 (Rho guanine nucleotide exchange factor 26)
- ARMCX4 (armadillo repeat containing X-linked 4)
- BRINP2 (BMP/retinoic acid inducible neural specific 2)
- C14orf93 (chromosome 14 open reading frame 93)
- CBL (Cbl proto-oncogene)
- CD70 (CD70 molecule)
- CD82 (CD82 molecule)
- CDKL3 (cyclin dependent kinase like 3)
- CENPO (centromere protein O)
- CHRDL1 (chordin like 1)
- CNGB3 (cyclic nucleotide gated channel subunit beta 3)
- CNTLN (centlein)
- CST1 (cystatin SN)
- CYP7B1 (cytochrome P450 family 7 subfamily B member 1)
- DDX60 (DExD/H-box helicase 60)
- DNAL4 (dynein axonemal light chain 4)
- ECM1 (extracellular matrix protein 1)
- EDAR (ectodysplasin A receptor)
- ELP6 (elongator acetyltransferase complex subunit 6)
- ETNK2 (ethanolamine kinase 2)
- FBRS (fibrosin)
- FBXO2 (F-box protein 2)
- FCGR2A (Fc gamma receptor IIa)
- FLJ21369
- FLT4 (fms related receptor tyrosine kinase 4)
- FOXN2 (forkhead box N2)
- FRS2 (fibroblast growth factor receptor substrate 2)
- GPC3 (glypican 3)
- GTF2I (general transcription factor IIi)
- H1-6 (H1.6 linker histone, cluster member)
- H2AC15 (H2A clustered histone 15)
- H2AJ (H2A.J histone)
- H2BC10 (H2B clustered histone 10)
- HERC3 (HECT and RLD domain containing E3 ubiquitin protein ligase 3)
- IFT70A (intraflagellar transport 70A)
- IL4R (interleukin 4 receptor)
- IL7 (interleukin 7)
- INO80D (INO80 complex subunit D)
- IQSEC2 (IQ motif and Sec7 domain ArfGEF 2)
- JHY (junctional cadherin complex regulator)
- KCNMB4 (potassium calcium-activated channel subfamily M regulatory beta subunit 4)
- KIAA0319L (KIAA0319 like)
- KLK7 (kallikrein related peptidase 7)
- KRT8P12 (keratin 8 pseudogene 12)
- LMNB1 (lamin B1)
- LMO7 (LIM domain 7)
- LYPD1 (LY6/PLAUR domain containing 1)
- LYRM9 (LYR motif containing 9)
- MEFV (MEFV innate immunity regulator, pyrin)
- MEIS1 (Meis homeobox 1)
- MTSS2 (MTSS I-BAR domain containing 2)
- MYO1F (myosin IF)
- NEK11 (NIMA related kinase 11)
- NKX3-2 (NK3 homeobox 2)
- NXPE3 (neurexophilin and PC-esterase domain family member 3)
- OPRPN (opiorphin prepropeptide)
- OR2F1 (olfactory receptor family 2 subfamily F member 1)
- OR7E47P (olfactory receptor family 7 subfamily E member 47 pseudogene)
- PELI1 (pellino E3 ubiquitin protein ligase 1)
- PID1 (phosphotyrosine interaction domain containing 1)
- PLCD1 (phospholipase C delta 1)
- PLEKHF1 (pleckstrin homology and FYVE domain containing 1)
- PPP1R2C (PPP1R2 family member C)
- PRB3 (proline rich protein BstNI subfamily 3)
- PRSS22 (serine protease 22)
- PSMB9 (proteasome 20S subunit beta 9)
- SIRAL2 (SIR2 antiphage like 2)
- SIX3 (SIX homeobox 3)
- SLC20A2 (solute carrier family 20 member 2)
- SLC44A1 (solute carrier family 44 member 1)
- SLC5A2 (solute carrier family 5 member 2)
- SLC9A2 (solute carrier family 9 member A2)
- SPATA1 (spermatogenesis associated 1)
- ST3GAL5 (ST3 beta-galactoside alpha-2,3-sialyltransferase 5)
- STAG3 (STAG3 cohesin complex component)
- STAG3L4 (STAG3 cohesin complex component like 4 (pseudogene))
- TENM1 (teneurin transmembrane protein 1)
- TMEM209 (transmembrane protein 209)
- TMEM8B (transmembrane protein 8B)
- TNFRSF13B (TNF receptor superfamily member 13B)
- TRANK1 (tetratricopeptide repeat and ankyrin repeat containing 1)
- TRMT2A (tRNA methyltransferase 2A)
- TTLL7 (tubulin tyrosine ligase like 7)
- VGF (VGF nerve growth factor inducible)
- VPS50 (VPS50 subunit of EARP/GARPII complex)
- ZCWPW1 (zinc finger CW-type and PWWP domain containing 1)
- ZFP30 (ZFP30 zinc finger protein)
- ZNF197 (zinc finger protein 197)
- ZNF215 (zinc finger protein 215)
- ZNF528 (zinc finger protein 528)
- ZNF675 (zinc finger protein 675)
- ZNF816 (zinc finger protein 816)

Gene set: bezafibrate-6653
